Set: DUSP1
Species: Homo sapiens
Database: Enrichr library LINCS L1000 CRISPR KO Consensus Sigs
Set type: genes differentially expressed after knockdown, knockout, mutation or overexpression of the named gene
Resource: https://maayanlab.cloud/sigcom-lincs/#/Download

Up-regulated or higher (241):
PERP, SQSTM1, SPRR1B, DUSP5, DDR2, TTC17, STAC, SCG2, CD34, LCN2, CREB1, NSDHL, TFRC, RAB1A, BMP2, TES, CD164, TGM1, PLIN1, SPRR1A, BTK, FGFR1, RBP1, OLFML3, TIMP3,
SERPINB2, UGCG, DYNC1LI2, PPFIA1, AMOTL2, ZFP36, PXDN, FLG, PLK2, PTPN13, MID1IP1, MRPS30, ELL2, KLK10, OPHN1, EIF1AX, GRAMD2B, ARL14, SPINK5, SCD5, TRIM29, PPP2CA, CALCA, PEG10, AK1,
RIT1, REV3L, MED1, YTHDC1, ME1, CCNL1, ABLIM1, CAV1, KLF6, DDIT3, GAS6, ZBTB35, PTX3, STC2, CSK, CDSN, F3, KRT14, ALDH1A1, SERPINB5, RABGGTB, BHMT2, CDK11A, SLC7A5, ASNS,
ZCCHC8, RCHY1, SPRED2, EIF5, WAC, UQCC1, COXFA4L2, HMGCS1, LGALSL, ATP2B1, CRCT1, KLK6, USP3, SQLE, TGFB3, ECM1, PPP1R15A, PELI1, SCNN1A, NR4A2, CD36, SLC7A11, ZFAND5, EZR, TP53BP2,
TRH, AOPEP, DSG1, GCLM, SPRY4, LMO3, MTUS1, CALML5, CCN1, G0S2, FGFBP1, HBEGF, EGR3, MAGEA1, UBR4, KHDRBS3, DHCR7, DSG3, CCND1, HSPA1A, BCL2L1, AHNAK2, BTBD3, KRT16, GCH1,
CRABP2, CEBPG, LPL, KRT1, CRYAB, NCOA3, CTSZ, TUBA4A, RUNX1T1, AKR1C1, CEBPB, RGS16, TPSAB1, DDX39A, GOLT1B, CILP, IL36G, GULP1, NQO1, RHOBTB3, FOXD1, IST1, HMOX1, DNAJB2, CTSE,
IFRD1, THBS4, ALAS1, KMT5B, SYBU, CTSL, KLK8, DLC1, NR4A1, EGR1, NPC1, HOPX, RNPS1, DUSP14, IL36RN, SCGN, SERPINH1, KLK5, CTSG, AKR1C3, MYC, DHRS2, SLC7A1, HNRNPDL, DCHS1,
TENT5A, RARRES2, FLRT3, FBN2, CTH, CITED2, CNPY3, ATF3, AKR1B10, STXBP6, RND3, ZMYND8, RGS3, SLC38A1, ADIPOQ, SCEL, FABP5, PGGHG, MYO6, TMBIM1, NRCAM, ELANE, KPNB1, CHIC2, S100A12,
ASCL1, HSPB8, IER5, HSPA4L, PCSK2, RHOB, AKR1C2, CA2, PSMC6, SCD, CCN2, CA12, SPRR2B, STAM, CHAC1, KLK11, SFN, PPP2R5E, CD55, SPRY2, HSPB1, CKS2, SERPINB1, NPR2, RALA,
GAREM1, MGLL, FOSL1, LARP1, ASS1, GAB2, PSAT1, ABHD4, LYZ, TRIB3, PDZD2, HTR2B, EMP1, MSRB1, DNAJA3, RPS6KA3

Down-regulated or lower (246):
A2M, ABHD10, ACSM3, ACTG2, ADD3, ADO, AGBL5, AKAP7, ALCAM, ALDH4A1, ALDOB, ANPEP, ANXA6, APOBEC3G, ARL6IP5, ARNT2, BAMBI, BHLHE41, BPHL, C4BPA, CADPS2, CALD1, CAPG, CASP2, CAST,
CBR4, CCDC22, CCDC47, CCL21, CCL5, CCNF, CD1E, CDC45, CENPU, CEP68, CHN2, CNP, COPS7A, CP, CPS1, CPVL, CRELD2, CRIP2, CRYBG1, CRYM, CSGALNACT1, CSPG5, CSTF2T, CTSO, CTSW,
CXCL12, CXCL5, CYP1B1, DAXX, DCXR, DDX60, DEFA5, DEFA6, DEFB1, DEGS1, DIAPH2, DOCK4, DPEP1, DPYD, DPYSL3, DTL, E2F2, ECI2, EFEMP1, EGR2, EIF2S3, EIF5A, ENPP4, ERLIN1, ESD,
FAAH, FABP1, FAM3C, FGF13, FGFR2, FGFR3, FHL1, FKBP11, FKBP5, FOXA1, FUCA1, GALNT3, GALNT7, GANAB, GCAT, GLUD1, GLUL, GNAS, GNLY, GNMT, GNPTAB, GPD1L, GPM6A, GRB7, GREB1,
GSDME, GSN, GSTT1, GUCY1A1, GZMA, GZMB, HAT1, HLA-DQA1, HNMT, HS3ST1, IDO1, IFI16, IFI44, IFI6, IFIT1, IFT25, IL7R, IMPDH2, ITPR1, JCHAIN, KLK2, KLRC3, KLRK1, KMO, KRT13,
LGALS1, LRIG1, LTF, LUM, LY6E, MAF, MAN1A2, MAN1C1, MAP3K5, MAP7, MMP7, MSMB, MT1F, MXRA7, MYBL1, MYCL, MYH11, NCOA4, NFIB, NKG7, NKX3-1, NPY1R, NR2F1, NRGN, NRN1,
NT5E, NUSAP1, OLFM4, PADI2, PALLD, PARP8, PBLD, PCCA, PCLO, PCOLCE2, PCP4, PCSK1N, PCYOX1L, PDE4B, PDE4DIP, PDE9A, PDLIM3, PDP1, PDZRN3, PHB2, PHF20, PIK3R1, PLA2G12A, PLA2G4A, PLA2G7,
PLAAT4, PLCL1, PLGRKT, PLN, PLPPR1, PNMA8A, PPM1H, PPOX, PPP2R5C, PPP3CA, PRKACB, PRKCA, PRKD3, PSMB8, PTPRO, QPCT, RAB40B, RAMP1, RARRES1, RGS10, SARAF, SEMA3C, SEMA5A, SERINC5, SERPINB6,
SERPINI1, SFRP1, SH3BGRL, SH3YL1, SKP2, SLC12A1, SLC15A2, SLC1A1, SLC44A4, SLC5A6, SMARCA1, SMARCA2, SORBS2, SORD, SOX11, SPARC, SPOCK1, SRPX, SSX2IP, ST6GAL1, STT3A, SUCLG2, TAPBP, TARP, TFF1,
THYN1, TIMM17B, TMEM158, TMEM255A, TMPRSS2, TMSB15A, TOR3A, TPD52, TPM2, TSPAN8, TST, TTC3, TUBA1A, TXNIP, UGP2, UMOD, WNT5A, XPNPEP1, ZFP36L2, ZNF32, ZNF395
